doxorubicin homo sapiens gpl550 gds845 chdir
Homo sapiens, Enrichr library Drug Perturbations from GEO 2014

Study: GDS845
Set type: genes differentially expressed after treatment with a drug or compound
Resource: http://www.ncbi.nlm.nih.gov/geo/

Up-regulated or higher (59):
GLS2 HSPA12A U00958 KRT13 SIAH2 AK024898 CBR4 FUT8 LRRN2 20017 AK021826 PTER KCNMB4 DIRC3 EPB41L4B GIT1 AK025332 PLXDC1 AA454652 AK024092 TKT BCL2L11 TMEM268 HOXA10 AA394236
ATXN3 S100A14 MINAR1 FBXL20 NFIL3 SESN1 PGF TNNI2 TNFSF9 MCM3 HES2 GASK1B ID3 19440 RGS17 DSG3 TRIM22 AL110176 N4BP2L2-IT2 RRM2B 19796 SIRT1 DNMBP SYTL2 MTHFD1L
TRBV21OR9-2 AF086488 AK023519 PRODH TREM2 GTPBP8 FASTKD1 M24751 FDXR

Down-regulated or lower (62):
NR2F1 ATXN1 XPA SOD2 PTX3 UBE2D3 PDGFC TDRD12 MGLL DUSP3 BAIAP3 ADAMTS12 MFAP2 KLF6 DPP10 19367 CXCL8 KCTD5 KCNJ15 COL12A1 NUDT16L2P DAB2 ANKRD36 CTDSP1 W49672
ATP2B1 E2F1 AK025851 UGT8 CDK2 RAB40B CKB LINGO1 19362 ABI3BP L42354 NAV1 SPRR2C AVL9 SLC4A8 FGF20 C3 AMH IGES IL7R 19361 MTNR1A AJ227906 AF038184 DCC
REPIN1 HAS2 BPHL NTM CARNS1 AK024198 CARD18 ABHD18 AL080215 ZNF117 SNORA72 NPTXR
